# olanzapine rattus norvegicus gpl1355 gds2608 chdir

Organism: Rattus norvegicus
Source: Enrichr library Drug Perturbations from GEO 2014
Set type: genes differentially expressed after treatment with a drug or compound
Resource: http://www.ncbi.nlm.nih.gov/geo/

Up-regulated or higher (221):
1385892_AT, 1392598_AT, AA799542, AA800719, AA800750, AA818732, Aar2, Acox1, Actr3b, Adnp, AI007848, AI008646, AI029559, AI044984, AI059853, AI101499, AI101595, AI102190, AI102873, AI103622, AI137762, AI170377, AI170687, AI171823, AI176231,
AI227919, AI228955, AI229409, AI233361, AI236027, AI236136, AI236783, AI406475, AI410861, AI511069, AI548994, AI556256, AI556731, AI576562, AI598315, AI639205, AI717530, Ank2, Aqp4, Arpp21, Atp5f1e, AW524795, AW526373, AW531415, AW531916,
AW533010, BE097926, BE099804, BE104323, BE108371, BE114231, BE114427, BE115454, BE116115, BE116572, BE117446, BE118251, BE120836, BF289100, BF290953, BF401593, BF409065, BF549454, BF565038, BG372455, BG374299, BG378837, Bhlhe40, BI275559, BI288533,
BI293610, BI294852, BI295986, BM383741, C1ql3, Calm1, Cct6a, Cdh2, Cdh22, Cirbp, Cltc, Commd3, Cops9, Cox7a2, Cox7b, Cpe, Csnk1d, Ctnnb1, Cyfip2, Dcaf6, Dlgap1, Dnajc6, Dpysl2, Dusp1, Dync1li2,
Fam117b, Fam131b, Fam168b, Fam171b, Fau, Fth1, Gabbr2, Gabra2, Gabrg2, Gdi2, Glul, Gnb1, Gosr1, Gpm6a, Gpr88, Hba-a2, Hbb-b1, Hnrnpa1, Id2, Id4, Insig1, Kifap3, Klhl23, Large1, C8h11orf87,
Hbbl1, Smim10l1, Eef1a1l1, LOC363306, Ak5, Lpin2, Luc7l3, Magee1, Map1b, Mat2b, Med28, Mef2c, Mex3b, Mfn2, Mllt11, Mmd, Mrfap1, mt-Co2, mt-Cytb, mt-Nd1, mt-Nd2, mt-Nd3, Ndufa10, Ndufb4, Nicn1,
Nlk, Nptn, Nudcd3, Nudt4, Olfm1, Opcml, Oxr1, Pcdh8, Pgam5, Phyhip, Pja2, Pkia, Pkig, Ppp3ca, Prkcb, Prnp, Ptn, Rapgef2, Rasl11b, Rbbp4, Rcn1, Retreg1, Dipk2a, C10h5orf15, Kansl1,
Rpl27a, Rpl28, Rpl37, Rpl38, Rpl6, Rpl7, Rps23, Rps25, Rps28, Rps29, Rps7, Rraga, Rsu1, Rtn1, Sae1, Serinc1, Slc1a1, Slc1a3, Slc22a17, Slc34a1, Slc35a5, Slc9a6, Slitrk1, Smarca2, Snap25,
Snap91, Sod1, Sptbn1, Sri, Sv2b, Tob1, Tpi1, Tpst2, Tsga10, Tspan7, Ubb, Ubc, Uchl1, Usp14, Vdac1, Wasf1, Wdr13, Wfs1, Ythdf2, Ywhae, Ywhaz

Down-regulated or lower (190):
1371776_AT, 1383486_AT, AA800693, AA849985, AA875124, AA946032, AA964492, AA996804, AA998150, AA998677, Acot7, Acss2, Actr10, Ahi1, Ahnak, AI029796, AI031032, AI045459, AI071102, AI071973, AI101245, AI102821, AI137988, AI145359, AI146108,
AI175507, AI177364, AI406350, AI407050, AI411270, AI454322, Alcam, Apbb2, Arhgap39, Arhgef3, Atp6v1a, AW434329, AW524563, AW525765, AW527509, AW528486, AW529774, AW532214, AW918352, Bcl11b, Bcl6, BE105417, BE106145, BE106526, BE107334,
BE111600, BE113111, BE113427, BE117871, BF282481, BF288092, BF390648, BF391763, BF396423, BF408431, BF409024, BF410646, BF522317, BF544005, BF554576, BG372143, BG381555, BG673169, BG673216, BI273981, BI283685, BI288579, BI289884, BI292252, BI294841,
BM384889, BM385344, BM385774, Calr, Cbln2, Ccnt2, Cdhr1, Cdkn1a, Celf1, Celf4, Ckap5, Cldn11, Col24a1, Col5a2, Cplx1, Cttnbp2, Cyp26b1, Daam1, Dhx36, Dnm1, Dok5, Dpy19l1, Dusp6, Egr1, Egr2,
Epb41l3, Fam171a1, Fbxl5, Fkbp1a, Foxn3, Fyttd1, Gad1, Galnt1, Gjb2, Gjb6, Gnptab, Hivep1, Hnrnpdl, Ier5, Irgq, Kcnab1, Klf10, Klhl2, Klhl26, Kmt2e, Kras, Lamp5, Larp4b, LHFP, Macf1,
Man2a2, Mat2a, Mbp, Mobp, mt-Co1, Mtcl1, Myl12a, Myof, Naa50, Nck2, Ndn, Nefm, Nnat, Notch2, Nploc4, Nptx1, Nr4a3, Nrcam, Olfm3, Papss1, Pcp4, Pebp1, Pik3ca, Pip4p1, Plekhb1,
Pnisr, Prelid3b, Prkaca, Prr13, Psenen, Psme4, Ptgds, Ptges3, Ptprz1, R3hdm1, Rab1a, Rab7a, Rarb, Hectd4, 9330159F19Rikl, Meg3, Rheb, Selenop, Sfr1, Sgk1, Slain2, Slc24a2, Slc2a1, Slc38a2, Slc6a17,
Slc6a20a, Slc7a1, Smarca5, Spag9, Spon1, Srsf11, Srsf9, Srxn1, Tapt1, Ttc9c, Txnip, Upf2, Vgf, Wdr45b, Zranb2

Study: GDS2608
